# RIOK2 knockdown 96h HT29

Organism: Homo sapiens
Source: Enrichr library L1000 Kinase and GPCR Perturbations
Set type: genes differentially expressed after knockdown, knockout, mutation or overexpression of the named gene
Resource: https://clue.io/

Up-regulated or higher (300):
NSFL1C, KLRA1P, CATSPERB, PTPRR, SPATA1, ASIP, ZNF132, FASTKD4, KCNC4, MYH3, ZNF343, ST7L, TSGA10, CRY2, ZSWIM1, PSORS1C1, MYLK3, MYH8, OSBP, GPX5, HEXA-AS1, OPN1SW, SLC6A20, PPARA, TNPO2,
PCDHGA9, APOL5, ZBTB7A, UROD, RASAL2, AAGAB, NOP16, NOX3, SNX27, HSPA12A, C2orf72, RAPSN, JHY, SPRY4, NRP2, ACE, PCYT1A, FBXW10B, PYGO1, SPRING1, FKBP14, MYF5, MISP, UBXN6, HLA-DRB4,
OR1G1, MYO1A, SEPTIN4, CMKLR2, IQCE, FSCN2, DDX4, BCO1, HUS1, MYO7B, SMG7-AS1, ASIC3, TIPARP, DNAJC28, DGKE, ITGB5, PEX26, LINC00472, ANKRD40CL, ZHX3, KRTAP5-9, KRT37, CCDC82, MAU2, ITGB1,
PLXNB2, SCNN1D, CCDC33, DNAJB2, TBL2, ARFGAP3, STARD8, SLC8B1, RXRB, YIPF1, DOP1B, PSMF1, YY2, PKD1L1-AS1, ZBTB6, TNN, S100G, PRKCA, ZNF391, RBKS, GAB1, PSMD4, TRIB1, DOCK9, C1orf159,
APAF1, CDHR5, ZBTB33, DICER1, MCPH1, ZZEF1, ABCC9, ZFYVE9, BTRC, P2RX2, GPR32, TSC22D3, C3orf36, NET1, NAG18, TTC4, SH3GLB1, HERC4, SLC35A2, PI4KB, TBC1D22B, ACTR8, NAA50, CCDC186, ATP6V0A1,
ENOPH1, SEMA3G, ASCL2, BMP1, TLL2, COLEC10, SPICE1, RPS6KA6, NRDE2, MYO1E, SQSTM1, IRGC, MMP27, GPKOW, FHL2, PFKFB2, TRMU, TNIP1, LOC400084, ZSCAN32, PSMC4, TTLL1, MIEF1, EBNA1BP2, HES2,
HNF4G, PAFAH2, CCNA1, RYR3, GART, PTPN9, CCDC68, TRPC7, FAH, PKDREJ, ZNF668, PRKAG2, FEM1C, FBXL8, RABL3, BCL10, HIVEP2, SMPD1, OR7E19P, ZXDB, GNA11, ATG3, ZNF79, DOCK6, ATXN3,
ZBTB43, HOXD3, SMARCAL1, CLDN14, PRPH2, TRIM3, SMAD5-AS1, ZNF749, XIAP, OTUD7B, TRIP11, GJA5, ZCCHC4, EFCAB14, BTN1A1, PLOD3, HMGXB3, CCDC93, NABP1, P2RX7, HABP4, ZNF549, FARS2, RPL7, SBF1,
NFKBIB, ATF7, OR3A1, COL19A1, EDEM3, RBM8A, KIF26B, BAZ1B, SP3P, SLC19A4P, ATOSB, DNM2, PES1, PDGFB, SLC11A2, ADO, PLSCR2, AP4E1, GRK4, STARD3, TEX14, RGS11, GJA9, OR51E2, SLC4A7,
GOLGA2P5, ITGA2B, WDR59, LMO7, ATP1B4, TUBAL3, AP3S2, IL10, RPL30, PECR, EPS8L3, CRHR1, PAX4, TRIM10, RNF6, PTPRH, LRTM1, DOCK5, ZPR1P1, LATS1, MAGEL2, S100A4, DIAPH2-AS1, RAB7A, GABRA2,
GPR135, DNAJC11, PLAUR, H3C6, PTPN21, CACNA1S, ATP2B3, DGKG, EIF5, DUSP7, MAGEB3, BEAN1, MYC, SIM2, KPNA1, ATP10B, SIRT3, SRRD, ZER1, TIGD6, SPRED2, HPS4, SZT2, TNFAIP1, BPNT1,
SIPA1L3, ACOX1, SLC9A3, ANKLE2, RPS20, CACNA1C, ZNF480, INPP1, BAG5, CLN8, DESI1, FLJ13224, TLN2, TUT7, FAT1, SEC14L4, OCM2, PDGFA, GOSR2, ARMCX4, TEX41, MTERF4, SOX1, MAP7D1, NPC1

Down-regulated or lower (300):
ACKR5, ADAM20, ADAM22, ADGRE3, AGO4, AGRP, AIRE, ALDOAP2, ALMS1, ANAPC10, ANP32CP, AOC4P, APC2, ARHGAP10, ARL3, AURKA, B3GALT1, BCL2L10, BIRC5, BMP3, BMP8A, BOK, BTNL2, C14orf93, CABP2,
CACNA1E, CACNA1I, CADPS, CAPN9, CCDC134, CCHCR1, CCT8L2, CDC20, CDCA3, CDCA8, CDT1, CEACAM3, CEACAM4, CEBPB, CENPA, CEP250, CFAP410, CFAP70, CHAF1B, CHRNB3, CHRNE, CHST8, CLIC4, CNGB1, COG2,
CPLX2, CRHR2, CROCCP3, CRYBA1, CT55, CXCR1, DCHS2, DDR1-DT, DMC1, DRD3, DTYMK, DUS2, E2F1, E2F4, EBP, EFR3B, ELOA2, ELOVL6, ELP1, ENTPD2, EPCIP, ERC2, ERC2-IT1, ERICH1, ESPN,
ETV3, EXD3, FAM120C, FAM182B, FANCA, FGF17, FOXN1, FZR1, GABARAPL3, GABRR2, GCGR, GCNT4, GDF2, GEMIN7, GJA8, GLP1R, GNAS, GNPDA1, GRIN2C, GRM1, GSN-AS1, GTSE1, H2AC15, H2AX, HAAO,
HEYL, HLA-DOA, HMGCR, HMGCS1, HOXD13, HPSE2, HR, HTR5A, HYDIN, IFNA10, IFNA6, IGHG1, IGLV4-60, IKZF4, IL22, IL4, IL5RA, IMPG2, ING4, INTS15, ITFG2, ITGB1BP1, JMJD7, JRK, KIAA0319,
KIAA1654, KIF24, KIF2C, KIFC1, KIR2DL1, KIR2DL2, KIR2DL5A, KIR2DS5, KIR3DX1, KLF17P1, KLK14, KRTAP5-8, KSR1, LBR, LINC03124, LOC100287483, LOC441601, LOC730227, LOC79999, LPAL2, LRIT1, LRP10, LRRC14, LRRN2, LSM2,
LY6G6E, MADCAM1, MASP1, MATN1, MBL1P, MCM3, MCM5, MKI67, MKRN7P, MPL, MR1, MSH6, MTNR1A, MTNR1B, MXD3, MYCNOS, MYL10, NAA11, NECTIN1, NENF, NEURL1, NHLH2, NNT, NPPA, NR6A1,
NRG2, NRXN1, NSDHL, NUBP2, OPRL1, OR12D2, OR52A1, PADI1, PAFAH1B3, PAPPA2, PAQR4, PARP1, PATZ1, PAX3, PAX9, PCYT1B, PDE6G, PDX1, PGAM1, PGP, PHAF1, PHGDH, PHLDB1, PIK3R4, PKMYT1,
PLSCR3, PPP2R5A, PPP2R5D, PRDM8, PRKACG, PRKN, PROC, PRPF4, PTCH2, PWP1, PYCR1, RAB11FIP3, RAD51, RAP1GAP, RBFA, RBMX, RCE1, RDH8, RECQL4, RFX3, RHEB, RHOT2, RPL13, RPL27, RPL9,
RPLP1, RPS10, RPS12, RPS13, RPS15A, RPS17, RPS3A, RPS6, RPS7, RUNX2, S100A13, SCN11A, SDHD, SFRP5, SH2B1, SHBG, SIRPB1, SLC12A4, SLC24A1, SLC25A21, SLC5A7, SLC66A3, SLC75A1, SMAD9, SMARCC1,
SNRPC, SOCS7, SPDEF, SPN, SPTLC3, SSX3, STAP2, STMN3, SYDE1, SYNGR1, TAFAZZIN, TAS2R14, TAS2R7, TBC1D29P, TBC1D2B, TBCD, TBL1Y, TEDAR, THAP11, THOC5, TLE6, TNK1, TNR, TRAF2, TRAIP,
TRAV8-3, TRGV5, TRIM62, TRMT9B, TROAP, TRPC2, TRPV5, TTLL5, TXNL4A, UBE2I, ULBP1, ULK4, USP19, VAPB, VPS53, WSCD2, ZC3H7B, ZIC4, ZNF219, ZNF324B, ZNF384, ZNF385D, ZNF446, ZNF646, ZSCAN2
